AZD-7648_Hs 766T
Homo sapiens, Harmonizome dataset Tahoe Therapeutics Tahoe 100M Perturbation Atlas

AZD-7648 perturbation in Hs 766T cell line (Tahoe Therapeutics)

Set type: drug perturbation
Association: gene-drug perturbation associations by differential expression of gene following drug perturbation
Measurement: gene expression by RNA-seq

Increased expression (100):
TIMP3, LMO7, PDE4D, CD44, MT2A, HSP90AA1, RPS6, RAI14, NDRG1, MTSS1, TXNIP, B2M, RPS8, LRRFIP1, APLP2, RPS3, KCNK1, ITGA2, HSP90AB1, MSN, ASPH, RPL37, NFATC2, HSPA8, GOLGB1,
RPS12, MACF1, ST3GAL6, AKAP9, ITGA6, ANGPTL4, GBE1, RPL37A, TPM3, MYOF, AKAP13, CALB1, SRRM2, MKI67, FAM107B, CSTB, IFI6, IFI27, KLF5, TGM2, RPS19, LDHA, ANKRD28, ESYT2, EIF4G2,
DSCAM, KTN1, RPL36, CDCP1, DOK5, LAMC2, RPS17, SIK3, ALCAM, TPR, SYNE2, ATP2B1, SLC35F3, IFITM3, N4BP2L2, TAPBP, TMF1, DST, ENO1, EZR, PRRC2C, MEGF6, MYH9, RPS2, NPM1,
ABCA1, SLC12A2, UBA6, SERPINE2, VEGFA, HNRNPA2B1, CTSB, PSMA7, RPS27, YWHAB, AKAP12, HNRNPDL, HLA-B, SPTBN1, HNRNPU, EIF5B, CENPF, MAP4K4, FNIP1, BHLHE40, SLC2A3, RPL5, ATF4, IFI44L, RPL23

Decreased expression (100):
TRIO, FLNB, PHLDB2, IL1RAPL1, KRT17, GAPDH, ANKRD33B, SULF1, ANXA2, HSPA5, ADAMTS16, PLAT, HSPG2, ARL6IP1, GNAS, SPAG9, NCOA3, KDM3A, ITCH, ALDH3A1, KRT6A, ZNFX1, SEC31A, ARFGEF2, CD55,
LMNA, DPYD, PODXL, RAP1B, KIAA1217, NAMPT, MECOM, FN1, MINDY2, THBD, OSBPL3, GPRC5A, ARF1, IGF2, PDLIM5, SMAD3, EPHA2, SERTAD2, FOXO1, RPS24, CUL4B, GRK5, FUT8, ITGBL1, BCL2L1,
NT5C2, PALLD, XPR1, TMSB10, POLR2A, CDH11, RIGI, WSB1, TKT, HYCC2, IRF1, FLNA, SLMAP, OGA, ITGB1, ITSN1, RAD21, SEMA5A, KCMF1, FSCN1, HP1BP3, CTNNA1, IER3, COPA, COG5,
CLIC4, ASH1L, RICTOR, S100A4, WASF2, KHDRBS1, SLC6A6, TMEM123, C4BPB, FOXK1, BZW2, SDCBP, NFKBIA, COPB1, PTMA, FOXO3, ACSL3, SDC4, SERINC3, NR3C1, PDGFA, SLC38A1, MKLN1, PHF20, ZMYM2
